Organism: Homo sapiens
Source: Enrichr library LINCS L1000 Chem Pert
Set type: genes differentially expressed after treatment with a drug or compound
Resource: https://clue.io/

Up-regulated or higher (3):
- CAPG (capping actin protein, gelsolin like)
- PLBD1 (phospholipase B domain containing 1)
- SLC16A3 (solute carrier family 16 member 3)

Down-regulated or lower (5):
- CXCL14 (C-X-C motif chemokine ligand 14)
- ENPP2 (ectonucleotide pyrophosphatase/phosphodiesterase 2)
- GRB7 (growth factor receptor bound protein 7)
- JAG1 (jagged canonical Notch ligand 1)
- SLC26A3 (solute carrier family 26 member 3)

Gene set: LJP009 A549 24H-olaparib-0.04
